# CPC019 MCF7 24H-BRD-K33045404-10.0

Organism: Homo sapiens
Source: Enrichr library LINCS L1000 Chem Pert
Set type: genes differentially expressed after treatment with a drug or compound
Resource: https://clue.io/

Up-regulated or higher (113):
- ABCE1 (ATP binding cassette subfamily E member 1)
- ABCF2 (ATP binding cassette subfamily F member 2)
- ADA (adenosine deaminase)
- ADAR (adenosine deaminase RNA specific)
- ADCYAP1 (adenylate cyclase activating polypeptide 1)
- ADGRE5 (adhesion G protein-coupled receptor E5)
- ADH5 (alcohol dehydrogenase 5 (class III), chi polypeptide)
- ADK (adenosine kinase)
- AKIRIN2-AS1
- AKR1A1 (aldo-keto reductase family 1 member A1)
- ALPG (alkaline phosphatase, germ cell)
- ANGEL2 (angel homolog 2)
- ANGPT2 (angiopoietin 2)
- APEH (acylaminoacyl-peptide hydrolase)
- APOBR (apolipoprotein B receptor)
- APOE (apolipoprotein E)
- APRT (adenine phosphoribosyltransferase)
- ARHGAP11A (Rho GTPase activating protein 11A)
- ARHGAP19 (Rho GTPase activating protein 19)
- ARHGAP22 (Rho GTPase activating protein 22)
- ARHGEF3 (Rho guanine nucleotide exchange factor 3)
- ARID4B (AT-rich interaction domain 4B)
- ASB6 (ankyrin repeat and SOCS box containing 6)
- ASF1B (anti-silencing function 1B histone chaperone)
- ATP6V0E1 (ATPase H+ transporting V0 subunit e1)
- ATXN2L (ataxin 2 like)
- BAZ2B (bromodomain adjacent to zinc finger domain 2B)
- BBX (BBX high mobility group box domain containing)
- BHLHE40 (basic helix-loop-helix family member e40)
- BLOC1S1 (biogenesis of lysosomal organelles complex 1 subunit 1)
- BNIP3 (BCL2 interacting protein 3)
- BRD3OS (BRD3 opposite strand)
- BTNL2 (butyrophilin like 2)
- CACYBP (calcyclin binding protein)
- CALCRL (calcitonin receptor like receptor)
- CAMK2B (calcium/calmodulin dependent protein kinase II beta)
- CARD10 (caspase recruitment domain family member 10)
- CARMIL1 (capping protein regulator and myosin 1 linker 1)
- CCDC144A (coiled-coil domain containing 144A)
- CCDC91 (coiled-coil domain containing 91)
- CCL17 (C-C motif chemokine ligand 17)
- CCNA2 (cyclin A2)
- CD209 (CD209 molecule)
- CDC20 (cell division cycle 20)
- CEP85 (centrosomal protein 85)
- CFH (complement factor H)
- CGREF1 (cell growth regulator with EF-hand domain 1)
- CHN2 (chimerin 2)
- CLN8 (CLN8 transmembrane ER and ERGIC protein)
- CNDP2 (carnosine dipeptidase 2)
- CNOT3 (CCR4-NOT transcription complex subunit 3)
- CNOT6 (CCR4-NOT transcription complex subunit 6)
- CNOT8 (CCR4-NOT transcription complex subunit 8)
- COLGALT2 (collagen beta(1-O)galactosyltransferase 2)
- CREB1 (cAMP responsive element binding protein 1)
- CTTN (cortactin)
- DCK (deoxycytidine kinase)
- DDX31 (DEAD-box helicase 31)
- DHRS12 (dehydrogenase/reductase 12)
- DICER1 (dicer 1, ribonuclease III)
- DPM2 (dolichyl-phosphate mannosyltransferase subunit 2, regulatory)
- DPT (dermatopontin)
- DUSP22 (dual specificity phosphatase 22)
- EAF2 (ELL associated factor 2)
- ESR1 (estrogen receptor 1)
- FBXL12 (F-box and leucine rich repeat protein 12)
- FBXO24 (F-box protein 24)
- FERMT2 (FERM domain containing kindlin 2)
- GAPDH (glyceraldehyde-3-phosphate dehydrogenase)
- GHR (growth hormone receptor)
- GPRASP3 (G protein-coupled receptor associated sorting protein family member 3)
- GREM1 (gremlin 1, DAN family BMP antagonist)
- GTPBP8 (GTP binding protein 8)
- H2BC21 (H2B clustered histone 21)
- HESX1 (HESX homeobox 1)
- HLF (HLF transcription factor, PAR bZIP family member)
- HNRNPH2 (heterogeneous nuclear ribonucleoprotein H2)
- HSP90B1 (heat shock protein 90 beta family member 1)
- IGF1R (insulin like growth factor 1 receptor)
- IGFBP1 (insulin like growth factor binding protein 1)
- IGHM (immunoglobulin heavy constant mu)
- IL1R2 (interleukin 1 receptor type 2)
- IL22RA1 (interleukin 22 receptor subunit alpha 1)
- IL27RA (interleukin 27 receptor subunit alpha)
- KAT7 (lysine acetyltransferase 7)
- KCNK10 (potassium two pore domain channel subfamily K member 10)
- KHDRBS3 (KH RNA binding domain containing, signal transduction associated 3)
- KIFC3 (kinesin family member C3)
- KLK13 (kallikrein related peptidase 13)
- KNG1 (kininogen 1)
- KNL1 (kinetochore scaffold 1)
- LIG3 (DNA ligase 3)
- MAP2K2 (mitogen-activated protein kinase kinase 2)
- MARS1 (methionyl-tRNA synthetase 1)
- MEIS3P1 (Meis homeobox 3 pseudogene 1)
- MTCL1 (microtubule crosslinking factor 1)
- MTMR7 (myotubularin related protein 7)
- NBR1 (NBR1 autophagy cargo receptor)
- NCR3 (natural cytotoxicity triggering receptor 3)
- PACSIN3 (protein kinase C and casein kinase substrate in neurons 3)
- PECR (peroxisomal trans-2-enoyl-CoA reductase)
- PKP3 (plakophilin 3)
- PLS1 (plastin 1)
- PRR5 (proline rich 5)
- PRY (PTPN13 like Y-linked)
- PTK2B (protein tyrosine kinase 2 beta)
- RELB (RELB proto-oncogene, NF-kB subunit)
- SNX6 (sorting nexin 6)
- ULK2 (unc-51 like autophagy activating kinase 2)
- USP14 (ubiquitin specific peptidase 14)
- ZNF821 (zinc finger protein 821)
- ZNF93 (zinc finger protein 93)
- ZRSR2 (zinc finger CCCH-type, RNA binding motif and serine/arginine rich 2)

Down-regulated or lower (17):
BAZ2A, AURKA, EIF4EBP1, TGFBR2, ADGRE3, DUSP4, CPNE6, RPS6, GUCY1A2, FBXO28, ATP2B2, OPLAH, WASHC3, BAD, C8orf44, EED, DAXX
